Gene set: BRD-A11678676_Wortmannin_PC3_24.0_h_10.0_um
Species: Homo sapiens
Database: Harmonizome dataset LINCS L1000 CMAP Signatures of Differentially Expressed Genes for Small Molecules
Set type: small molecule perturbation
Association: gene-small molecule associations by differential expression of gene following small molecule perturbation
Measurement: gene expression by L1000 assay

Increased expression (26):
- EGFL6 (EGF like domain multiple 6)
- DNAJC12 (DnaJ heat shock protein family (Hsp40) member C12)
- TFAP2A (transcription factor AP-2 alpha)
- TMEM176B (transmembrane protein 176B)
- MTMR11 (myotubularin related protein 11)
- TMEM47 (transmembrane protein 47)
- CASP10 (caspase 10)
- TSPAN13 (tetraspanin 13)
- THBS3 (thrombospondin 3)
- CCN2 (cellular communication network factor 2)
- OLFM4 (olfactomedin 4)
- AREG (amphiregulin)
- APOD (apolipoprotein D)
- STON1 (stonin 1)
- COL4A5 (collagen type IV alpha 5 chain)
- CSGALNACT1 (chondroitin sulfate N-acetylgalactosaminyltransferase 1)
- NPTX2 (neuronal pentraxin 2)
- TXNIP (thioredoxin interacting protein)
- FOXO4 (forkhead box O4)
- GSTA1 (glutathione S-transferase alpha 1)
- VAMP8 (vesicle associated membrane protein 8)
- EFNB2 (ephrin B2)
- SELENOP (selenoprotein P)
- LPAR6 (lysophosphatidic acid receptor 6)
- CEACAM6 (CEA cell adhesion molecule 6)
- XIST (X inactive specific transcript)

Decreased expression (55):
UBE2S RPL38 CENPA CCNB2 TACC3 RACGAP1 BNIP3 TYMS PTP4A2 CCDC86 HJURP ENO1 CA12 CDKN3 RRM2 PBK MRPS30 CCNA2 CD320 SORD PCLAF PTTG1 NUSAP1 HMGB2 CDCA3
CEP55 POLR2I LMNB1 EMP3 KIF4A EIF5 RPL37A 1060P11.3 NCAPG AK4 TPX2 KPNA2 KIF2C GPI PRC1 DBF4 SNRPE TUBB4B DLGAP5 RPA3 GINS2 CKS2 AK2 UBE2C MAD2L1
FASN KIF14 CENPU CDC20 AURKA
